# Diflunisal-207 mg/kg in Corn Oil-Rat-Kidney-0.25d

Organism: Rattus norvegicus
Source: Enrichr library DrugMatrix
Set type: genes differentially expressed in rat or human cells and tissues after a compound
Resource: https://ntp.niehs.nih.gov/drugmatrix/

Up-regulated or higher (312):
Mrps18b, Mmp2, Apoa1, Mgat3, Kdelr1, Osgin1, Ndufb7, Nme2, Rpl10, Zfp219, Acaa1b, Nherf1, Lrp2, Ctsh, Psmb7, Itih3, Setd3, PTHR1, Aspg, Macroh2a1, Gnmt, Dpys, Atad3a, Rpsa, Calb1,
Apoe, Tff3, Psmd4, Alad, Tardbp, Serpina3n, Stk38, Lyz2, Ppp1cc, Atp6v1f, Gldc, Rps10, Mtmr11, Ubr4, Atp6v1h, Crtap, Kcna2, Nedd4, Luc7l2, Fxyd2, Mrpl18, Nisch, Mrps35, Agxt2, Scn4a,
Rack1, Gstp1, Prom1, Pnp, Dusp11, Fam20c, Zfyve21, Cyp1a1, Rbm17, Haao, Bsg, Id3, Timm13, Slc22a12, Snrpel1, Eci3, Nlgn2, Araf, Cox7b, S100a1, Tmem51, Psma2, Hmgn1, Mdh2, Scp2,
Iah1, Flna, UGT1A6, Sephs1, Jtb, Akr7a3, Fh, Pklr, Cfl1, Crym, Psmd6, Numa1, Atg101, Mtarc2, Pef1, Gstm1, Gsta3, Rnf128, Lamtor1, Gpx3, Septin4, G0s2, Mpst, Prodh2, RGD1563521, Urod,
C5h1orf210, Mif, Afg3l2, Eps8l2, Thap4, Khk, Rraga, Slc3a1, Slc4a2, Gprc5c, Cdc50a, Ilk, Map2k5, Slc22a2, Enpep, Apoa2, Fgf9, Wdr45, Krt7, Cox19, Apoc1, Tmed9, Psma6, Sult1e1, Degs1,
Usf2, F3, Prss8, Dcxr, Ca2, Spp2, Acadvl, Atp5mc2, Slc25a33, Rps19, Nat8f3, Xylb, Vps9d1, Pbld1, Bri3, Dsp, Srsf11, Dohh, LOC103690178, Tns1, Cyp1a2, Yipf5, Defb1, Egf, Hspa5,
Snx2, Smad5, Rida, Vps29, Ssna1, Rpl29, Ndufaf3, Atp5f1d, Furin, Rps17, Rheb, Idh3g, Sar1b, Ephx2, Tst, Ufsp2, Ptcd3, Ibsp, Mrps25, Angel2, Rhoc, Hddc3, Slc6a8, Cops6, Galnt11,
Hspa8, Ccl6, Psma1, Eif3h, Rps11, Trir, Gc, Zfc3h1, Grhpr, Pdzk1ip1, Hmga2, Cox7a2l, Mrps30, Gadd45a, Psmc1, Txndc12, Igfbp5, Eif2b4, Fuca1, Nipsnap1, Selenop, Jagn1, Upb1, Slc25a45, Ipo7,
Tln1, Prdx2, Glb1, Rpl39, Hand1, Arap1, Cyb5a, Cc2d1b, Ldhal1, Actl6a, Bdh2, Tacr1, Hpn, Dapk1, Fabp1, Sccpdh, Ndufs7, Cdk1, Acta2, Rpl32, Cd74, Atp6v0b, Rps15, Selenbp1, Eps8,
Rps6, Tarbp2, Erp29, Atp5mf, Mrps31, Ctsl, Nedd8, Aldh16a1, Ndrg1, Ephx1, Uqcrc2, Glod5, Alb, Ehhadh, Cubn, Hp, Fbl, Jade1, Cyp2c6, Hadhb, Slc25a3, Prcc, Banf1, Rtl8a, RGD1564906,
Timm8a1, Cox5a, Decr1, Lamp1, Sars1, Slc22a1, Prdx1, Rps3a, Rpl12, Ncoa1, Trak1, Ints13, Rps20, Popdc2, Gars1, Sult1c2a, Slc3a2, Dpp7, Camk2n1, Hexa, Pgk1, Mrps7, Miga2, Dnpep, Ldha,
Ezr, Ttc13, LOC685548, Arf5, Akt2, Cyb5b, Akr1a1, Rpl23, Tmbim6, Ypel3, Nedd4l, Pitpnm1, Echdc1, Ndufb5, Acadl, Mbd3, Ndufb10, Lamtor4, Pnrc2, Stard10, Gpm6a, Psma4, Trim28, Hrg, Dalrd3,
Rpl21, Mpnd, Dio1, Kmt2b, Ube2g2, Wfdc2, Wdr12, Tpt1, Immt, Fmo1, Sparc

Down-regulated or lower (288):
Hdip1, Ywhae, Nfib, Cryz, Cd48, Cltc, Cnpy3, Bpnt1, Spon1, Uso1, RGD1561181, Ythdf3, Shmt2, Ppp2cb, Vamp4, Cth, Lypla1, Cdh1, Rhoa, Plpbp, Dusp7, Guk1, Larp4b, RT1-DMb, Abi1,
Gatm, Nudt7, Strip1, Selenof, Tsen34, Usp5, Atp1b1, Id2, Rab29, Slco1a8, S100a16, Syvn1, Ppp1cb, Dcn, Serpini2, Gsta2, Calml4, Srrm2, Zfp36l1, Gabarap, Tram1, Cdkn1c, Cul3, Selenow, Cavin3,
Gucy1b2, Tpm4, Katnbl1, Hadh, Gnb1, Krcc1, Pah, Zfp330, Fmc1, Glul, Sparcl1, Cstb, Lypla2, Park7, Mrps9, Ankrd13c, Prlr, Rpl6, Snw1, Tagln2, Pgam1, Dst, Slc25a10, Macrod1, Bckdk,
Abhd14a, Bckdhb, Slc25a4, Slc17a5, Bnip3l, Cotl1, Atp6v1c1, Pacc1, Cdo1, Mrps23, Tuba1b, Hnrnpm, Pyroxd2, Gbe1, Slco1a1, Snx3, Psma5, Ddx6, C17h6orf62-ps1, Nid2, Hp1bp3, Asic3, Eef1b2, Hspa4, LOC690109,
Atp5f1c, Pck1, Mrpl16, Nap1l4, Commd8, Bkgd, Kmo, RT1-Da, Tubb4b, Mgat4b, Adora3, Hsbp1, C10h5orf15, Rfk, Rhot1, Ube2f, Tm9sf2, Commd10, Bach1, P4hb, Pld2, Sumo3, Mrpl43, Rab5if, Rbpms2,
Pdia3, Lrpap1, Cisd1, Arl6, Zc3h15-ps3, Vdac2, Lyplal1, Echs1, Prelid1, Gtf2h5, Ermp1, Ghdc, Pecr, Clta, Amfr, Swi5, Arl6ip5, Hao2, Thada, Ndufb11, Psph, Atic, Gdi2, Psmd2, Trim27,
Ece1, Btbd1, Hbs1l, Fmo3, Klc1, Stmn1, Serp1, Sertad1, Ciao2b, Erlin1, Tpp1, Clpx, Acsm2, Ssr2, Cnot10, Ybx3, Nt5e, Vdac3, Sdcbp, Psat1, Cmc1, G6pc1, Nfe2l2, Dgkg, Cx3cl1,
Sypl1, Cops2, Plau, Mgp, Apcs, Mrfap1, Eif2s1, Tpm2, Slc40a1, Thnsl2, Tmem183a, Rab6a, Abhd14b, Tln2, Dpp4, Echdc2, Maf, Baat, Kmt2c, Pmpca, Fundc1, Acaa2, Smim7, Tcp1, Mrps5,
Tomm22, Ndufa5, Tmem134, Anxa1, Sostdc1, Msrb1, Epcam, Cnn3, Fcf1, Atp5po, Lamtor2, Apoo, Pgap6, Mogs, Tmem50a, Sod2, Slc6a18, Hypk, Ahcy, Itm2c, Tubb5, Sfr1, Psmg1, Use1, Ndufa10l1,
Ndufs2, Pcca, Vrk3, Sf3b2, Acss2, Rbbp7, Cryab, Phb2, Trnt1, Rbis, Tsen15, Ceacam9, Pcbp1, Ninj1, Smtnl2, Cndp1, Abhd17c, Abhd8, Manbal, Slc4a4, Ppfibp1, Hmgb1, Acy1, Aadat, Aldh6a1,
Mtmr6, Zfp414, Grpel1, Cdc42, Fyttd1, Pdcd7, Fhl1, Anpep, Pnpla2, Klf9, Gclc, Cltrn, Cdk11bl1, Pabir1, Tceal9, Ak3, Pttg1ip, H1f0, Umod, C18h18orf32, Hspe1, Pawr, Ccn2, Tmem147, Fth1,
Klk1b3, Dynlt3, Arf4, Hmgn3, Tjp1, Pccb, Pts, Mrpl28, Slc25a52, Ube2l3, LOC100910973, Cdipt, Tspan3
